Organism: Homo sapiens
Source: Enrichr library LINCS L1000 Chem Pert
Set type: genes differentially expressed after treatment with a drug or compound
Resource: https://clue.io/

Up-regulated or higher (107):
AASS, ABCB6, ABR, ACD, ADAM17, ADH5, AHR, AKAP13, AKIRIN2-AS1, AKR1A1, ALDH7A1, ANXA2P2, ARHGAP19, ARHGEF18, ARSD, ASPH, ASRGL1, ATP1A1, BATF, C2CD5, CARMIL1, CCR9, CDC20, CDC40, CDH3,
CDHR1, CDV3, CEP76, CEP85, CETN2, CIZ1, CLTA, COPS7B, COPS8, CPD, CR2, CTNNAL1, CYP2W1, DECR2, DSG2, DSN1, DTNB, EP400, EPPK1, ERLIN1, FAM149B1, FBXO9, FGFR3, FGFR4, FLJ42627,
FOXC2, GCLC, GNAI3, GPR22, GTF2H2B, H2BC8, HEMK1, HNF4G, IDH3A, IKBKE, IL6ST, INO80B, ISL1, ITFG2, JAG2, JMJD6, JPT2, KCNK5, KCTD5, KIR3DL1, KLF3-AS1, KLF9, LGALS8, LMO4, LSM14A,
MCOLN1, MEAK7, MVB12B, NCKAP1, NOTCH1, NPAS1, NPHP4, NTRK2, OR2J3, P2RY14, P2RY2, PAX4, PLCE1, PLEKHH3, PPIL2, PPP6R1, PRPF18, PRSS23, RAB11B, RAC2, RBCK1, REEP5, RELB, SH3BP5, SIRT3,
SLC27A3, SPP1, SYT11, TALDO1, TANC2, TCF3, VAV3

Down-regulated or lower (55):
ASB1, ZNF83, RPP38, MELK, DMAC2, SEC61A2, ADK, CWH43, ATP5MJ, LIPA, COPB2, ASGR2, ETS2, AP1M2, PRDM4, CCND3, FBRS, BABAM2, ALDH3B1, ADCK2, CDKN2A, HFE, CLN5, AGXT, FDPS,
CNNM3, ZNF821, IGFBP3, ALDOA, NR4A2, CEP135, C2, AJAP1, CAMK2B, PTMA, GTF2E2, ATP6V1E1, PLSCR1, FEV, TBC1D1, BBIP1, CACNA1I, CLEC1B, FAM163A, NFKBIA, CTTN, CA5BP1, ADA, CREBBP, DOK4,
CDK16, OGDH, ADCY9, CD7, DAXX

Gene list: CPC006 HT115 6H-BRD-K60219430-10.0
